# BRD-K33204113

Organism: Homo sapiens
Source: Harmonizome dataset LINCS L1000 CMAP Chemical Perturbation Consensus Signatures
Set type: small molecule perturbation
Association: gene-small molecule associations by differential expression of gene following small molecule perturbation
Measurement: gene expression by L1000 assay

Increased expression (263):
MSRA, ADGRA3, ENOSF1, DENND2D, CFL1, ZNF835, HAO2, KRTAP5-8, ZNF507, IFNB1, KRT10, SLC12A3, MEFV, ACVR2B-AS1, EIPR1, GFRA4, DHDDS, PSMA7, ZER1, SLC8A2, BBOX1, GPRC5D, SERPINB10, IFNA4, TREML2,
CA14, IFNA7, ZNF280A, RALB, SCD5, TEX10, ZC3H7B, SFRP1, PTMA, NETO2, SH3GL2, WHR1, RASL10A, TCTN2, CTSG, SLC22A6, MPO, WDR45B, DHRS9, BEX1, OPHN1, MNDA, SNU13, PSME3IP1, RSL1D1,
DGKG, LRRN2, KCNJ6, IFNA10, CA4, KLF2, OR7A5, FMO1, SLC13A3, GLS2, KCTD20, MS4A3, PIK3CG, AQP2, FCAR, TADA2A, MPHOSPH6, CADPS2, EPCAM, PTPRO, SLC25A24, LITAF, TTC22, GABRA1, EIF3I,
QDPR, GLIPR1, CPEB1, GPR37, SIRAL2, FPR3, A2M, MOGAT2, DPP6, SERPINB2, DYNC1I2, CLCA4, PRTN3, SCAMP5, NOTCH4, LAIR1, TAAR2, OTUB1, SLC17A6, RFPL3, CCDC177, NELFCD, GLYAT, NDUFAB1, ELOB,
ASPH, CPM, GNG5, USH1C, PPP1R17, CPED1, ZKSCAN3, PLPBP, ZNF816, YWHAH, UBE2E3, USP2, CPN1, MOG, PTAFR, PADI2, CEBPD, ZNF804A, THBD, CPA3, SIGLEC5, RRH, PGLYRP1, P2RY13, RTL8C,
ANAPC13, COPS6, ELAVL2, AAMP, FOLR2, ATP1B1, PRRG4, DRD5, HHEX, CFLAR, KCNN1, CALB2, NEU3, DUSP1, PTPN12, GYPC, ATP8B4, C3AR1, PFKFB2, PRY, NDN, KCNJ2, S100B, ACSM5, ATP5MG,
USP14, P2RY14, GABRB1, CADM3-AS1, INSL5, MAPRE1, SIRT6, CRYAA, DNASE1L3, CD33, MYL6, UBE2I, CD59, PLSCR4, ATP5MC3, CBLN1, CFAP70, SLA, RTF2, MAGEH1, TJAP1, CXCR6, RPL38, ERGIC3, IFNA17,
ANKRD34C, SLC4A4, KIR2DL1, CNR2, UGT2B28, VAV3, TMEM248, BHMT, GPR52, NELL1, FCGRT, BAZ1B, KLF6, MCM2, TLR1, KCNN2, SLC17A7, CCNC, PRPF38B, MCFD2, EDN3, OLA1, DHFR, CYFIP1, ARPC3,
TCERG1, MMP8, CASR, FANCI, SLCO2B1, DNAJA4, SQOR, DYNC1I1, CPNE6, AMFR, ETV1, UBA5, HLA-DOB, SPINK4, EGLN1, SH3GLB1, CLEC4E, DPH5, GAD2, NME8, KIF25, NEUROD6, SLC2A9, IFNA14, MRPS18B,
DAZAP2, CCND3, ADSS2, TPRKB, EIF3J, CST7, LDB2, ZNF154, HRK, TMEM204, NPHS2, RNF122, DEFA4, MRAP, DCK, ARHGAP24, JAKMIP2, CDH3, CUBN, BFAR, TOR4A, BEND5, SLC22A13, NXPE4, SYF2,
CFAP74, PFN1, ATG10, ATF6, GAB1, RNASE3, VPS35, ELAVL4, TDP2, RPS26, MUC2, PKLR, NCAN

Decreased expression (245):
MN1, BRDT, VGLL3, TMPRSS2, NKX3-1, IQSEC1, FBXO22, IFI44, GPRC5C, LTA, FYCO1, OSR2, MARCHF6, ASXL1, TNFRSF9, PSME4, STK3, GID4, MYLK3, AGMAT, SLC25A31, RBCK1, ARHGAP28, IL3, DAG1,
NEDD9, PDZD7, ZNF79, SMAD6, AOPEP, IZUMO4, DDX4, GNRH1, NYNRIN, PLEKHF1, ATP6V0A4, AREL1, WRN, IL2, MED4, PIN1P1, MAVS, IL15, LDHAL6B, MINDY2, KDM4D, ANGEL2, SOCS7, GGPS1, PTPRA,
IFI35, INTS8, OXCT1, HTRA2, CLPB, MTOR, RPIA, CETN3, HOXC13, CCN5, CHD1, ODAM, RSAD1, POLG2, OTUD7B, IL4, EEF1A2, FOXN3, CD3G, PNPO, EBI3, COL16A1, CDC42EP3, SACS, BCL2L1,
CYP3A4, BMP1, FNDC8, PIK3R1, CDR1, NDUFAF5, IL21R, GRAMD2B, DNASE1, GNPTAB, H2AJ, ZNF606, PHF7, HLTF, CT62, EXOC6B, TAS2R10, ASTN2, TBC1D8, CBLB, TNP1, GRIK4, DVL3, HMBOX1, IFI30,
RAD17, PRPS2, CEP85, MYO9B, TFPT, ACTL7B, SGPL1, PMCH, SORL1, PAGE1, IRX5, ITGAV, NUP155, MAP4K2, FOXD2, SSTR5, XPO4, VASH2, UBQLN3, DSE, SGMS1, PTGES, FZD3, TSSK2, RDH11,
APOC3, MAF, MBD1, FOXI1, MPRIP, POPDC2, TSSK1B, LGALS14, XPO1, CYP1A1, ADAM12, CFTR, SLC19A2, MIOS, P2RX3, FAF2, SEC14L4, GAPVD1, FBXO24, PSMD5, ONECUT2, CTSZ, ECH1, SLC25A16, ZDHHC8BP,
LZTS3, SRR, FAT2, ADARB1, IL32, IL9, ATG2B, GNAT1, VIPAS39, SLAMF1, MMD, SLC25A4, MYO3A, EXOSC1, GALNT10, PIEZO2, EFEMP1, BST2, AICDA, ZMYM2, TRAPPC8, ZNF37BP, LRCH1, TNFAIP3, ERCC2,
SHOX, SIX1, PLCB1, TEX14, TRAPPC2, GMDS, PANK3, PGK2, PRKCA, ATXN1, ETAA1, BRINP3, CAMLG, LFNG, MID1, P3H4, ZNF304, ZNF112, RGS14, ACSBG2, DDX11, PEX5, ITPR2, EPB41L2, ANKRD26,
MMRN1, PDGFA, ITSN1, SLC30A5, PPP2R3B, DPP4, ASCC2, DRD2, CADM4, DKKL1, SEPHS2, ZNF587, PSORS1C1, OSBPL3, MAP4K1, GLP2R, CDKN2A, ANKRD36, ARID4B, EOGT, EPHA7, AMACR, ANPEP, HACD2, LAMP2,
TMEM74B, NEK9, HOXC10, H2BC15, MKRN1, RWDD2A, DDX41, SAR1A, ZNF217, SLC44A4, MAB21L1, PRM1, CCDC28B, RLN1, EDIL3, CHST12, RBMXL2, TYK2, LUC7L3, PARP1
